LJP008 A375 24H-mocetinostat-0.12
Homo sapiens, Enrichr library LINCS L1000 Chem Pert

Set type: genes differentially expressed after treatment with a drug or compound
Resource: https://clue.io/

Up-regulated or higher (67):
- AEBP1 (AE binding protein 1)
- AKR1C1 (aldo-keto reductase family 1 member C1)
- AKR1C2 (aldo-keto reductase family 1 member C2)
- ALDH1A3 (aldehyde dehydrogenase 1 family member A3)
- ALOX5AP (arachidonate 5-lipoxygenase activating protein)
- AMIGO2 (adhesion molecule with Ig like domain 2)
- AQP1 (aquaporin 1 (Colton blood group))
- AQP3 (aquaporin 3 (Gill blood group))
- AZIN1 (antizyme inhibitor 1)
- BGN (biglycan)
- BTG3 (BTG anti-proliferation factor 3)
- C14orf132 (chromosome 14 open reading frame 132)
- C2CD2 (C2 calcium dependent domain containing 2)
- C4BPA (complement component 4 binding protein alpha)
- CAV1 (caveolin 1)
- CAV2 (caveolin 2)
- CCN1 (cellular communication network factor 1)
- CCN2 (cellular communication network factor 2)
- CDH11 (cadherin 11)
- CDKN1A (cyclin dependent kinase inhibitor 1A)
- CEMIP (cell migration inducing hyaluronidase 1)
- CHIC2 (cysteine rich hydrophobic domain 2)
- CLIC3 (CLIC family member 3)
- COL1A1 (collagen type I alpha 1 chain)
- CRISPLD2 (cysteine rich secretory protein LCCL domain containing 2)
- CYP4B1 (cytochrome P450 family 4 subfamily B member 1)
- CYTH1 (cytohesin 1)
- DUSP10 (dual specificity phosphatase 10)
- DUSP5 (dual specificity phosphatase 5)
- EMP2 (epithelial membrane protein 2)
- ETS2 (ETS proto-oncogene 2, transcription factor)
- EZR (ezrin)
- F3 (coagulation factor III, tissue factor)
- G0S2 (G0/G1 switch 2)
- GALNT3 (polypeptide N-acetylgalactosaminyltransferase 3)
- GPRC5A (G protein-coupled receptor class C group 5 member A)
- HEY1 (hes related family bHLH transcription factor with YRPW motif 1)
- HOPX (HOP homeobox)
- HSPA2 (heat shock protein family A (Hsp70) member 2)
- LBH (LBH regulator of Wnt signaling pathway)
- LCN2 (lipocalin 2)
- LMO3 (LIM domain only 3)
- MALL (mal, T cell differentiation protein like)
- MAOA (monoamine oxidase A)
- MAP3K4 (mitogen-activated protein kinase kinase kinase 4)
- MLPH (melanophilin)
- PLCB3 (phospholipase C beta 3)
- PODXL (podocalyxin like)
- RAB2A (RAB2A, member RAS oncogene family)
- RBP1 (retinol binding protein 1)
- RHOV (ras homolog family member V)
- S100A2 (S100 calcium binding protein A2)
- SCGB1A1 (secretoglobin family 1A member 1)
- SFTPA2 (surfactant protein A2)
- SFTPB (surfactant protein B)
- SLPI (secretory leukocyte peptidase inhibitor)
- SPEN (spen family transcriptional repressor)
- SPRED2 (sprouty related EVH1 domain containing 2)
- SPRY4 (sprouty RTK signaling antagonist 4)
- STEAP1 (STEAP family member 1)
- TAGLN (transgelin)
- TGFA (transforming growth factor alpha)
- THBD (thrombomodulin)
- TSPAN7 (tetraspanin 7)
- UCP2 (uncoupling protein 2)
- VEGFA (vascular endothelial growth factor A)
- XIST (X inactive specific transcript)

Down-regulated or lower (36):
ACOX2, ADI1, ALDH9A1, APLP2, ARL6IP5, CA12, CA2, CALM3, CD36, CFB, CIRBP, CRABP1, CXCL10, CXCL11, DDX3Y, ESR1, FBN1, GNAS, HSP90B1, IKZF1, IRS2, MAGEA12, MAGEA3, MAGEA6, MECOM,
NPM1, NRN1, ORC1, PLAGL1, PRKACB, SELENOP, SLC6A8, TFF1, TP53, TRIB3, TST
